Organism: Homo sapiens
Source: Enrichr library LINCS L1000 Chem Pert
Set type: genes differentially expressed after treatment with a drug or compound
Resource: https://clue.io/

Up-regulated or higher (171):
AASS, ABCD3, ACAN, ACAP1, ADCYAP1, AMDHD2, ANKRD26, ANXA4, APOO, AQP1, ARHGAP33, ARHGEF1, ASCL1, ATP10B, ATP1B2, ATP2B1, ATXN10, BAHCC1, BIN1, BRF2, BTD, C5AR1, CA14, CACNA1G, CALD1,
CAPN10, CASP10, CBLB, CCL25, CCND2, CD59, CDH15, CDK13, CDKN2A, CDKN2D, CELP, CEP104, CEP72, CFH, CLCN7, CLDN7, CLEC10A, COX7C, CPLX2, CPSF6, CSTF2T, CTAGE11P, CTBP1, CUL9, CWH43,
CXCL13, CYP46A1, CYP51A1, DCN, DDX28, DEGS1, DHTKD1, DIP2C, DNAI2, DPM2, DSTN, DTL, E2F3, EBF2, EGF, EI24, ELAC2, ELF5, EPS15, ERBIN, ETV2, FAM234B, FBXW10B, FGF5, FGF6,
FLJ42627, FRY, FUT3, GABRA3, GALNT2, GGT5, GLUL, GNAS, GSTT2, GTSE1, GUCA1A, H2BC4, HAX1, HBB, HDHD5, HFE, HIGD1B, HIGD2A, HIPK3, HLA-C, HNRNPA3, ICA1, IDH3B, INKA2, ISOC1,
ITCH, ITGA2B, ITGA6, ITGB3, ITGB5, IVNS1ABP, KANSL2, KDM3A, L1CAM, LAMB4, LAMP2, LPIN1, MAP2K5, MAP3K3, MPIG6B, MYOZ2, NABP1, NEMP1, NOP14-AS1, NOP16, NOS2, NPR2, NPRL3, NR0B1, NR0B2,
NRXN3, NTRK2, NUP93, NUSAP1, ODR4, OGFOD3, OGG1, OSBPL1A, PGRMC1, PKP3, PLPBP, PNLIPRP2, PNP, POLE2, PPP1CC, PPP2R5B, PPP2R5C, PSMA2, PWP1, RAD50, REG1CP, RFX5, RGL2, RNF19B, SEC23A,
SERPINB2, SMYD3, SSBP2, STK38, SUB1, TACR1, TAF1A, TALDO1, TANC2, TBC1D1, TCF12, TLCD3A, TMEM63A, TRAM2, UCP3, UTP14A, VWA7, XPNPEP2, YJU2B, ZNF16, ZWINT

Down-regulated or lower (174):
ABHD2, ABHD6, ACTG1, ACTL7A, ADAM20, ADH5, AFM, AKR1C1, AKR1D1, ALDH3B1, ALPK3, AMH, ANAPC2, ANK1, APOC4, ARAP2, ARHGAP11A, ARNT2, ARPP19, ARSD, ASAP3, ASGR2, ASMT, BMAL1, BNC2,
C6, CACNB2, CALCRL, CALM3, CANT1, CASP10, CCHCR1, CCNB2, CD164, CD24, CD3G, CD4, CD80, CDC14B, CDH6, CENPC, CHD3, CLCNKB, COL19A1, COPB2, CPA4, CPNE6, CPOX, CREB1, CRYGA,
CRYGB, CRYGC, CST1, CTNNA1, CTSD, CYP2W1, DBP, DDO, DEFB1, DIMT1, DMRT1, DOCK9, DSP, EDA2R, EDNRB, EFCAB14, EFNA4, ELAVL1, ELK4, EML3, ENPP1, EPHB2, FAM120A, FAM135A, FANCA,
FASTKD2, FAU, FBXO11, FCGR2C, FHL1, FLJ11292, FN1, FOXG1, FOXJ1, FSHB, GABPB1-IT1, GALR3, GAR1, GAS2L1, GFPT1, GNAT1, GPR161, GRB10, GRB14, GRK1, GSTZ1, GYPA, H2BC8, HADHA, HBQ1,
HESX1, HFE, HLA-DRA, HNRNPH2, HOXD10, HPN, HS3ST3A1, HSF1, ICAM3, IFRD2, IGFBP1, IGFBP3, IGSF3, IL27RA, IL6, IPO13, ITFG2, ITSN2, JMJD7, KHSRP, KLHL22, LHX1, LINC03124, LRP10, MAGI1,
MCTP1, METTL4, MNAT1, MOG, MPC2, MRFAP1L1, MRM1, NOLC1, NPEPL1, NRIP1, NT5DC2, OXA1L, PAICS, PAK6, PARM1, PCM1, PIGB, PIK3C2B, PLXNA1, PRDX3, PSMB10, REEP4, RGS5, RIGI, RNASEH2A,
RPA1, RPAP1, RPL18, RPS6, RPS6KA1, RREB1, SHB, SKP1, SOX11, SPINK2, SRC, SSTR3, STXBP2, TASOR2, TAT, TIMCC, TMEM230, TPD52L2, TRAPPC6A, UBE3C, UTP25, WNT6, XPNPEP3, ZNF586

Gene list: CPD003 MCF7 24H-proscillaridin a-10.0
